# CPC008 HCC515 6H-BRD-K45278408-10.0

Organism: Homo sapiens
Source: Enrichr library LINCS L1000 Chem Pert
Set type: genes differentially expressed after treatment with a drug or compound
Resource: https://clue.io/

Up-regulated or higher (38):
- LMO4 (LIM domain only 4)
- POLD4 (DNA polymerase delta 4, accessory subunit)
- PTK2B (protein tyrosine kinase 2 beta)
- CGA (glycoprotein hormones, alpha polypeptide)
- DMP1 (dentin matrix acidic phosphoprotein 1)
- PMPCA (peptidase, mitochondrial processing subunit alpha)
- APOE (apolipoprotein E)
- ERGIC3 (ERGIC and golgi 3)
- SQOR (sulfide quinone oxidoreductase)
- CASKIN2 (CASK interacting protein 2)
- IGHM (immunoglobulin heavy constant mu)
- COLQ (collagen like tail subunit of asymmetric acetylcholinesterase)
- HEMK1 (HemK methyltransferase 1, mitochondrial release factors N(5)-glutamine)
- FAM149B1 (family with sequence similarity 149 member B1)
- MSX1 (msh homeobox 1)
- TMEM258 (transmembrane protein 258)
- CEP76 (centrosomal protein 76)
- DICER1 (dicer 1, ribonuclease III)
- EPS8 (EGFR pathway substrate 8, signaling adaptor)
- CD81 (CD81 molecule)
- WNT7A (Wnt family member 7A)
- ASGR2 (asialoglycoprotein receptor 2)
- CLN3 (CLN3 lysosomal/endosomal transmembrane protein, battenin)
- CAMK2B (calcium/calmodulin dependent protein kinase II beta)
- PMP22 (peripheral myelin protein 22)
- BAZ1B (bromodomain adjacent to zinc finger domain 1B)
- SYNGR3 (synaptogyrin 3)
- HSP90B1 (heat shock protein 90 beta family member 1)
- WSB2 (WD repeat and SOCS box containing 2)
- ACTN2 (actinin alpha 2)
- EP300 (EP300 lysine acetyltransferase)
- LHX1 (LIM homeobox 1)
- CEP97 (centrosomal protein 97)
- ANKRD12 (ankyrin repeat domain 12)
- KCNA6 (potassium voltage-gated channel subfamily A member 6)
- ZNF586 (zinc finger protein 586)
- NPBWR2 (neuropeptides B and W receptor 2)
- EDA2R (ectodysplasin A2 receptor)

Down-regulated or lower (32):
CDK13, CGREF1, KIAA0319L, AVEN, NTRK2, CALM1, CORO1A, RAB31, ATG9A, DSG2, DNTTIP2, CLU, H4C4, CCDC33, CALHM2, CTBP2, CD58, ADGRE5, HAVCR1, DENR, DTNA, CCDC40, APRT, ENSA, ZNF813,
CHD8, NRG1, ATF4, BATF, NRXN2, ABHD2, CREB3L1
